Organism: Mus musculus
Source: Enrichr library Gene Perturbations from GEO
Set type: genes differentially expressed after knockdown, knockout, mutation or overexpression of the named gene
Resource: http://www.ncbi.nlm.nih.gov/geo/

Up-regulated or higher (305):
Krtap5-2, Slc40a1, Rpl35a, Sprr1a, Rack1, Rps23, Ccnd2, Igfbp2, Hopx, Actn4, Krt25, Gja1, Rpl27a, Dlx3, Cks1b, Rpl23a, Ssrp1, Rpl22l1, Snrpe, Ccna2, Rplp2, H3f3a, Hnrnpa2b1, Magoh, Rpl22,
Gm2710, Rpl12, LOC100044627, Ctps1, Eef2, Fbp1, S100a16, Rpl11, Cdk1, Rpl15, Ptch1, Snrpd2, Padi3, Rpl6, BC094435, Fabp5, Mt2, Rps5, Fau, Dhx15, Scd2, Casp14, Kpna2, Dnaja1, Srsf9,
Ero1a, Krt31, H2az2, Rpl7a, Emg1, Ucp2, Srsf2, H2az1, LOC100504949, Ube2c, LOC100503055, Tdg, Krtap4-13, Rpl31-ps17, Cct5, Ahcy, Pabpn1, Hnrnpab, Eif5a, Col6a1, Rps9, Eef1b2, Krt27, Erh, Apoe,
Stmn1, Lhx2, Gm6788, Ptbp1, Krtap9-22, Sox4, Rbbp7, Cdk4, Ptma, Cd9, Rpl38, Krt34, Cct2, Egr1, Krtap28-13, Cdk2ap1, Pdzrn3, Trim59, Rpl19, Mki67, Kxd1, Gm13430, Dct, Dusp6, H1f0,
Krtap3-1, Rps10, Rpl13, Cd24a, Rbm3, Rps3, Trim28, H2ax, Hsp90aa1, Ctnnb1, Rps6-ps4, Fxyd3, Cfl1, Actb, Mt1, Slc39a8, Flg, Pdia3, C1qtnf12, Naca, Rpl26, Gm5643, Tfdp1, Mcm5, Lap3,
GM20253, Ctse, LOC100503721, Tuba1b, Rps27a, Gas5, Rnps1, Hsp90ab1, Krtap4-16, Tchh, Spint1, Ppia, Lmo4, Bgn, Krt79, Gm10709, Hspa8, Irx2, Hspd1, Pcna, Hmgn2-ps1, Sfn, Selenoh, Krtap13-1, Hnrnpu,
Eef1g, Krtap8-1, Krt86, Ddx39b, Gm10269, Rpl3, Lratd1, Casp2, Anp32b, Cks2, Epcam, Rnf145, Pmel, Sumo2, Rps28, Cct6a, Slc39a6, Lbr, Rrm1, Npm1, S100a3, Mrfap1, Rhob, Basp1, Hnrnpd,
Rplp0, Col4a1, Bex3, Hmgb1, LOC100048552, Cbfb, Cd44, Gm12508, Pclaf, Cct3, H3f3b, Rpl34, Sostdc1, Krtap1-5, Mcm7, Rpl8, St14, Tceal9, Snrpg, Krt85, Ptms, Dynll1, Ywhae, S100a14, Rpl31-ps12,
Pinlyp, Rnaset2a, Rpl17-ps9, Psmd2, Gli1, Slc25a5, Rps17, Rps16-ps2, Nap1l1, Tuba1a, Tcp1, Rpl27, Crym, Eef1a1, Eno1b, Tyrp1, Rpl10, Cct7, Pebp1, Eif4a1, Alyref, Banf1, Rpl24, Tubb5, Krtap3-3,
Krt35, Tagln, Rpl35, Rpl4, Rpl28, Vdr, Krt75, Psmb7, C1qbp, Krt71, Rps27rt, Rpl7, Pbk, Srsf1, Rps8, Krt72, H2ac23, Krtap9-1, H3f5, Anapc5, Hmgb3, Hmgn1, Psors1c2, Erdr1x, Rab34,
Bcam, LOC630855, Ccnd1, Rpl18, Gjb6, Lad1, Gpnmb, Tpt1, Col6a2, Hnrnpk, Ptprf, Bach2, Tomm6, Rpl13a, Rps7, Gm10335, Rnf149, Id4, Rpl10a, Hmgb2, Set, Krt6a, Atad2b, Gm11847, Mif,
Gnmt, Gm5805, Igfbp4, Tra2b, Rpl41, Krt81, Hnrnpf, Rpl23, Impdh2, Krt33a, Ran, Rps3a1, Hoxc13, Rrm2, Ranbp1, Gm8225, Pabpc1, Rps2, Rps15, Gjb2, Eif3i, Csrp1, Rps14, Rpsa, Top2a,
Bzw1, Gm6402, Gprc5d, Gm12191, Pcbp1

Down-regulated or lower (295):
Cd36, Lce1i, Alox5ap, Elovl5, Ear2, H19, Dmkn, Chchd10, Npc2, Pvalb, Ninj1, Fth1, Cyba, Casq1, Fhl1, Gpx3, Ckm, Kctd12, Ogn, Eef1a2, Tpi1, Mmp2, Gpx1, Tanc1, Tgfbi,
Pmp22, Timp2, Ccl9, Tnni2, Anxa5, Akr1c18, Dgat2, Paqr7, Ghr, Tpm2, Plin4, Itprid2, Ear12, Cyp2e1, Klk1b9, Adss1, Tcap, Lrg1, Lilrb4a, Fabp4, C3, Grn, Eppk1, Serpinb7, Anxa8,
Dhrs7, Cers5, Cystm1, H2-Eb1, Pnp, Adgre1, Lrp1, Lce1a2, Acadm, C1qc, Aldoa, Arhgdib, Calm4, Cfd, Ifitm3, Pygm, Mb, Htra1, Rps15a, Crip2, Ttn, Pisd, Bbox1, Fcgr2b, Klk1,
Npl, Mboat2, Igfbp5, H2-T23, Mup7, Clec10a, Gm16374, Bnip3, Ms4a7, Ctsh, Gas6, Shisa5, Ndrg2, Col17a1, Cox6a2, S100a4, Defb6, C1qa, Ly6d, Aldh1a1, Cst6, Dab2, Fcgrt, F13a1, Folr2,
Ldha, Lce1a1, Neat1, Hba-a2, Lyz1, Me1, Crip1, Cyp2g1, Pcolce2, Pgam2, Susd2, Trp53inp2, Psap, Krt1, Loxl1, Des, Gpi1, Ecm1, Adipoq, Acta1, Plpp3, Pf4, Ly6a, Myl1, Ptgs1,
Lamp1, Sprr2a2, Sparc, H2-Ab1, Mgl2, Tgm2, Mt4, Cox8b, Col3a1, Ryr1, Ptprc, Lmcd1, Atp2a1, Pdzk1ip1, Smpx, Ly6c1, Mrc1, Mup10, Gltp, Dusp1, Cdo1, Ca3, Actn2, Hspb1, Wfdc21,
Myh2, Ldb3, Sh3bgrl3, Lpl, Elovl1, Cyb5a, Hacd4, Mylpf, Plac9, Igf1, Myoz1, Serping1, Gapdh, Ccl6, Txnip, Csf1r, Msrb1, Cbr2, Mndal, Fn1, Fasn, Hspb7, Fa2h, Fcer1g, Il1r2,
Myom1, Lce1d, Tmem176b, Evi2a, Lgals3, Ccl8, Fbn1, Ctsb, Myh4, Pla1a, Lgmn, Loricrin, Hrnr, Igfbp3, Dynlrb1, Mgll, H2-Aa, Ly86, Psapl1, Rnf130, Sar1b, C1qb, Tnxb, Tmbim6, Apobec2,
Cltc, Lcp1, Tmem45a, Trf, Clca2, Tnnt3, Arln, Myot, Actn3, Adh1, Gm4354, Hexa, Gns, Smoc2, Cd209f, Kplce, Slc71a2, Alox12e, Serpinb6a, Ppp1r3c, Ctsc, Ctss, Fcgr3, Anxa3, Gm4076,
Cd34, Cfp, Acsl1, Cd74, Cd53, Lum, Krtdap, Retn, Retnla, Enpep, Slc25a4, Pkm, Fstl1, Cryab, Ckmt2, Pgm2, Ifi27l2a, Pfkm, Gsn, H2-Q7, Cd68, Ndufa13, Lce1b, Itm2a, Thrsp,
Dpt, Tyrobp, Nfe2l1, Selenow, Csrp3, Fcrl2, Fxyd1, Rnase4, Asprv1, Hal, Cd163, Krt80, Myom2, Stard8, Klk1b21, Krt15, Rabac1, Prxl2b, Krt2, Scd1, Igfbp6, Coxfa4, Serpinb3c, Tnnc2, Itgb2,
C4b, Itgb1bp2, H2-L, Thbs2, Pdlim3, Ehd4, Hbb-b1, Eno3, Klk1b24, Tmsb4x, Lyz2, Myh1, Selenop, Pltp, Fcgbp, Cmya5, Ndufv3, Cst3, Ubc, Ccl27al

Set: CTNNB1 Activation (deltaNB-cateninER transgenics) mouse GSE1579 sample 795
Study: GSE1579
